# 6hr cisplatin

Organism: Rattus norvegicus
Source: Enrichr library TG GATES 2020
Set type: genes differentially expressed in rat or human cells and tissues after a compound
Resource: https://toxico.nibiohn.go.jp/english/

Genes (280):
Abcc4, Abtb3, Acox2, Adgre1, Adra2b, Agap1, Agl, Amotl2, Ankrd44, Anks1a, Ano6, Apbb2, Arb2a, Por, Arhgap18, Arhgap24, Arhgap26, Arhgap42, Arhgap6, Arid1b, Arl15, Asap2, Asph, Atg7, B4galt5,
Babam2, Baiap2l1, Bbs2, Bbs9, Bcar3, Bcas3, Bhlhe41, Bltp1, Bmp4, Btbd9, C1h11orf24, Ca3, Cadm1, Cadps2, Cars2, Cask, Cblb, Cc2d2a, Ccdc28a, Ccna2, Ccnb1, Ccnb2, Cdk14, Cdkn3, Cds1,
Cenpw, Chd1l, Chn2, Chordc1, Cisd2, Cited2, Cldn10, Cmss1, Cnksr3, Cobl, Cog5, Cpped1, Crebl2, Crppa, Ctps1, Cxcl9, Daam1, Dab1, Dapk1, Dennd1a, Dguok, Dnaaf9, Dock7, Dock9, Dym,
Eefsec, Eepd1, Efna1, Ehbp1, Eif4g3, Elp4, Enox2, Enpp1, Etfbkmt, Etl4, Ext1, Fabp7, Fars2, Fdft1, Fermt2, Fmo3, Focad, Fto, Gas5, Gatm, Ggct, Glcci1, Golm1, Gpam, Gphn,
Gramd4, Gtpbp4, Hlcs, Hmgcs1, Hnrnpa1, Hnrnpd, Hsdl2, Hspa1a, Hsph1, Hykk, Id2, Id3, Il1a, Il6r, Inhba, Inmt, Insig2, Irf1, Itga1, Itpr1, Itsn2, Kank1, Kif16b, Klf13, Klhl42,
Knstrn, Large1, Ldaf1, Ldlrad4, LOC100912151, LOC120102855, Lpin1, Lrba, Lrtm2, Mad1l1, Magi3, Map2k6, Map3k20, Mcm10, Mdfic, Mettl15, Mfsd2a, Mgll, Mical2, Micu2, Mnd1, Msi2, Msra, Dtnb, Myo1d,
Myo5b, Nab2, NAIP3, Nbea, Nceh1, Ncoa1, Nfia, Npas2, Nr3c2, Nsmce2, Osbpl1a, Palmd, Pard3, Pced1b, Pdcd4, Pdp2, Pdss2, Pdzrn3, Peli2, Phldb2, Pik3c2g, Pitpnc1, Pkn1, Pkp4, Plcb1,
Plce1, Plcxd2, Pld1, Plekhb1, Poglut3, Polg2, Poteml2, Ppan, Ppm1h, Ppm1l, Ppp3ca, Prim2, Prss23, Ptpn4, Ptprd, Ptprk, Ptprm, Qtman, Rab40b, Rabgap1l, Ralgapa1, Rasal2, Rb1, Rbms1, Rbms3,
Rbpms, Reln, Reps2, Rexo4, Rfx3, Rnf125, Rnf144a, Rnls, Rpl7, RPS4L, Rsrc1, Rsrp1, RT1-Ba, Rufy3, Rwdd3, Sall1, Scaper, Scfd2, Scpep1, Sds, Senp7, Sergef, Sfxn5, Shank2, Slc25a21,
Slc25a25, Slc28a2, Slc46a3, Slc4a4, Slc6a4, Slc6a6, Slc9a9, Smarca2, Smoc1, Sorl1, Spidr, Sppl2a, Spring1, Srbd1, Srsf4, ST7-OT3, Stard13, Stau2, Stbd1, Stx8, Stxbp6, Svil, Syne1, Syne2, Tbc1d31,
Tbl1xr1, Tent2, Tgif1, Thoc5, Thrb, Tiparp, Tmcc3, Tmem86a, Tp53inp1, Trappc9, Trim2, Trio, Tsc22d3, Ttc27, Ttc8, Ttpal, Tyw1, Ube2e1, Veph1, Vnn1, Vps13b, Vrk1, Vwa8, Wwc2, Xrcc4,
Zdhhc14, Zfp354a, Zfp420, Zfp68, Zfp704
